# Oxprenolol

Organism: Homo sapiens
Source: Enrichr library LINCS L1000 Chem Pert Consensus Sigs
Set type: genes differentially expressed after treatment with a drug or compound
Resource: https://maayanlab.cloud/sigcom-lincs/#/Download

Up-regulated or higher (243):
CDKN2A, TIMM17B, PNMA2, CTSV, AKAP7, TRIP13, DTL, RELN, LEPROTL1, STUB1, IGF1, PLK2, RTN1, SNRNP25, TUBB3, TBL1XR1, TGFBR2, STXBP6, C7, RGS5, HOXC6, SRM, S100B, CD200, TEX10,
LAMB1, BRCA1, PMEL, EHD3, STMN2, NFIB, OAS2, QPCT, FAM163A, NETO2, FLRT3, SOX10, ASAP1, PRDX4, MAF, MANSC1, APRT, NLRP2, TNFAIP8, KIAA0930, PPIF, TM4SF4, RBM34, LAMP5, MT1E,
SPARC, CCNB1, PFDN4, JPT1, GREB1, NKX2-2, RLN2, MATN2, CHL1, CKAP2, RPA3, BHLHE41, BCHE, ELAVL4, TENM1, COX5A, IFIT3, RNASET2, PTGS1, IMPA2, SARAF, CSPG5, CDH1, LSM5, CDC7,
GSPT2, GLA, RPS27L, SNX10, SQOR, MPHOSPH9, ISG15, SCAMP5, TUBB2B, TYRP1, NSG2, COL11A1, STX3, IL1RAP, TCN1, IFI6, HIP1R, G3BP1, MAB21L2, DUT, NMU, CCND2, PCLAF, FCGR3B, ITIH5,
AKR7A2, RAB3B, TOMM34, OAS3, KCNJ16, DBN1, PLPPR4, SCG3, SACS, NCAM1, PLEKHM1, HSPA1A, SALL2, CLC, PDCD10, RFC5, PLGRKT, NPRL2, KHDRBS3, DNAJB4, MT1X, MAP9, XPO7, ZW10, DEGS1,
TMEM164, NPTX1, ENDOD1, INA, L1CAM, BDH1, TBC1D4, HBB, RNF128, SLC37A4, TUBA4A, EI24, STEAP1, IMPDH2, HMMR, OAS1, PRIM1, MPPED2, FANCI, MMP8, LIMD1, CLEC11A, GPR17, NR2F6, DERA,
WDR7, IFT25, ABHD2, TFAP2A, E2F2, NID2, TRIM29, PSMD7, AP1S1, CCNF, SERPINB4, NTS, TYMS, DEFA4, MAFB, CIT, FEN1, PRPF4, APC, GLDC, KPNA2, JADE1, DLL3, TXNDC9, MCAM,
MT1H, SELENOW, PCNA, GYG2, NAP1L2, HMGB3, NNMT, KRT2, KIF1A, EDNRB, CRH, ECT2, HSPA12A, CKS2, PRDX2, UBQLN2, HOXC10, HAL, CCDC86, DEFB1, FA2H, NCAPD3, MMD, CXCL8, PRG2,
ARID4B, ADGRG6, MAP4K4, LPCAT1, ABCC4, CTSZ, CX3CR1, CALCA, ALOX15B, SRPK1, NSG1, SERPINA1, DCT, E2F3, BEX1, GOLT1B, RRM2, CCL4, CHP1, ITGB3, SMC1A, RLN1, SAC3D1, SEC11A, FGL1,
IFIT1, SPINK1, GATA3, TFPI2, PTS, HSPA8, CIAPIN1, CBR3, THSD7A, AGRN, TUBB2A, DPYSL4, MMP16, KCNA5, SCO2, EIF5A, MMP9, SCG5

Down-regulated or lower (246):
ACAT2, ACOX2, ACTC1, AGT, AK4, ALDH1A1, ALDH2, AMIGO2, ANG, ANKRD27, ASNS, ASPN, ATF3, ATF4, ATP9A, ATXN1, AUTS2, AZGP1, BAZ2B, BBOF1, BLNK, BLVRB, CA12, CAMK2N1, CAPG,
CAPNS1, CCNB1IP1, CD302, CD44, CD52, CDK14, CEBPG, CERS2, CHPT1, CLASRP, CLCA2, CLDN3, CLIC4, CLIC5, CLMN, CLU, COX7A1, CPA3, CPVL, CXCL12, CYB5R1, CYBRD1, DAAM1, DACH1, DBP,
DDX3Y, DES, DHRS3, DHRS7, DNMBP, DRAM1, DST, DUSP4, EDNRA, EFEMP1, EFNB2, EIF1AY, ELN, EMP1, EMP3, EMX2, EPB41L4B, EPHX1, ETS2, EZR, F3, FBN2, FBXL12, FCGBP, FCGRT,
FDPS, FERMT2, FEZ1, FGFR3, FILIP1L, FOXG1, FXYD3, GADD45A, GEM, GLS, GLUL, GSTA1, GSTP1, HERPUD1, HNMT, HSD17B12, HSD17B6, HSPB7, IFITM3, IFT122, IFT57, IGFBP2, IGFBP5, IL10RB, IL17RB,
IL1A, INHBA, INSIG1, IRF9, ITGB4, ITPR1, JCHAIN, JMJD6, KANK2, KCNN4, KDM5D, KLF4, KLHL41, KRT13, KRT15, KRT19, LAMA2, LDLR, LGALS8, LHFPL2, LIMA1, LPP, LRBA, LTBP1, LTBP4,
LTF, MALL, MAP7, MB, MCOLN1, MET, MFAP2, MICAL2, MID1IP1, MOXD1, MPHOSPH8, MSMO1, MSX1, MTERF3, MTMR11, MVP, MYH3, MYL6B, NBAS, NEBL, NFE2L1, NFKBIB, NID1, NR3C1, NRN1,
NUPR1, OAT, OBSL1, OSR2, PALLD, PBX1, PCK2, PDGFC, PDP1, PENK, PEPD, PHACTR2, PHKA1, PLAGL1, PLAUR, PLPP3, PMP22, POLR2I, POR, PPP1R15A, PPP1R3C, PRMT1, PROM1, PRSS8, PRUNE2,
PTK7, PTPRK, RABEP1, RAD23A, RASIP1, RHOBTB3, RNASE1, RND3, RNF43, RNH1, ROCK2, RPS4Y1, S100A14, SAV1, SCD, SCGB1A1, SDC1, SEL1L3, SELENBP1, SELENOP, SERPINA3, SERTAD2, SH3BGR, SH3YL1, SHMT2,
SIDT1, SLC14A1, SLC22A5, SLC2A10, SLC38A1, SLC7A11, SLN, SOX9, SPAG1, SPARCL1, SPOCK1, SPOCK2, SPON1, SQLE, STATH, STC1, STC2, STK26, TBCB, TGFBI, TLK2, TMC5, TNFRSF1A, TNNC1, TNNC2,
TNS1, TPD52L1, TPM2, TPM4, TPPP3, TPSAB1, TPSB2, TRAF5, TRIB3, TRMT11, TSC22D1, UBE3B, VEGFA, VIPR1, VPS13B, VWA8, WEE1, WIPI1, ZNF266, ZNF91, ZSCAN18
